Dgcr8 Cone photoreceptors - Post natal day 40 knockout GSE58498
Mus musculus, Enrichr library RNA-Seq Disease Gene and Drug Signatures from GEO

Study: GSE58498
Set type: genes differentially expressed between conditions of a GEO RNA-seq study
Resource: http://www.ncbi.nlm.nih.gov/geo/

Up-regulated or higher (499):
Creb5 Aak1 Abca4 Abca5 Acly Aco2 Acsl1 Acsl3 Acsl6 Add1 Adgrv1 Adipor1 Aff1 Aff4 Agpat3 Agtpbp1 Ahcyl1 Ahi1 Aipl1 Akap11 Akap5 Akap9 Akt3 Aldoa Ank2
Ankrd12 Ankrd17 Ankrd33b Anp32a Anp32e Apbb1 Aplp2 Arfgef1 Arhgap5 Arl6 Arr3 Arrdc3 Atf4 Atp11a Atp13a3 Atp1a3 Atp1b2 Atp2a2 Atp2b1 Atp5f1a Atp5f1b Atp6v1a Atp6v1b2 Atp8a2 Atrx
Azin1 Baz1b Baz2b BC027072 Bcat1 Bclaf1 Birc6 Braf Brwd1 Bsg C2cd2l Cacna2d4 Cadm2 Calm1 Calm2 Calr Calu Camk2d Camsap1 Camsap2 Canx Cbx3 Cbx5 Ccdc136 Ccdc47
Ccz1 Cd46 Cdc42bpa Cdhr1 Cds2 Cep290 Cep350 Cers4 Chd4 Chd7 Chd9 Chgb Ckap5 Ckb Ckmt1 Clasp1 Clcn3 Clk1 Clock Clstn1 Cltb Cltc Clu Cnga3 Cngb3
Cnot6 Cpe Cplx3 Cplx4 Crocc Crx Csde1 Csnk1a1 Ctnnb1 Ctsb Cul3 Cul5 Cyfip2 Nopchap1 D5Ertd579e Dcaf8 Dctn1 Ddb1 Ddhd1 Ddx17 Ddx3x Ddx5 Dgkd Dgke Dixdc1
Dlg4 Dmd Dmxl2 Dnajb14 Dnajc5 Dnm1l Dnmt3a Dpysl3 Dst Dync1h1 Eef1a1 Eef2 Eif4a2 Eif4g2 Elovl4 Elovl6 Eml5 Eno1 Eno2 Epb41 Epb41l1 Epb41l2 Etnk1 Ewsr1 Fam120a
Fam161a Fam169a Fam171b Far1 Fbxl5 Fem1b Fmn1 Fryl Fubp1 Fyco1 G3bp2 Gabrb3 Gapdh Gckr Ghitm Glo1 Gls Glul GM10717 GM10721 Gm17131 Gm17132 Mtrnr2l7 Gm28437 Gm28438
Gm28661 Frmpd2 Gm7336 Gm8797 Gnat1 Gnat2 Gnb1 Gnb3 Gnb5 Gngt1 Gngt2 Golga4 Golgb1 Gramd1b Grk1 Gsdme Guca1a Gucy2e H3f3a H3f3b Hcn1 Hectd1 Heg1 Herc1 Herc2
Herc3 Hif1a Hk1 Hk2 Hmgcr Hmgn1 Hnrnpa1 Hnrnpa2b1 Hnrnpf Hnrnph1 Hnrnpk Hnrnpl Hnrnpu Hook1 Hook3 Hp1bp3 Hsp90aa1 Hsp90ab1 Hsp90b1 Hspa4 Hspa4l Hspa5 Hspa8 Huwe1 Icmt
Impdh1 Impg1 Impg2 Jmjd1c Kcnb1 Kcne2 Kcnv2 Kdm5b Kidins220 Kif1b Kif21a Kif21b Kmt2a Kmt2c Kpna2 Ktn1 Laptm4b Lars2 Lbhd1 Ldha Lgalsl Lman1 Lpgat1 Lrba Lrit1
Lrrc17 Luc7l3 Mab21l1 Macf1 Madd Mak Man2a2 Map1b Map2 Map4 Mat2a Matr3 Mbnl2 Mdh1 Med13 Mfge8 Mga Mgarp Mib1 Mllt6 Mmachc Mpp4 Msi2 mt-Atp6 mt-Co1
mt-Co3 mt-Cytb mt-Nd1 mt-Nd2 mt-Nd4 mt-Nd5 Mycbp2 Mylk Nap1l1 Napb Nbea Nbr1 Ncam1 Ncor1 Ndfip1 Ndrg3 Nedd4 Negr1 Neurod1 Nktr Nlk Noct Nptx1 Nr1d2 Nrcam
Nsd1 Nsf Nucks1 Nucleolin Oga Ogt Or2y7 Opn1mw Opn1sw Osbp2 Osbpl8 Otud7b Oxct1 Pafah1b1 Pals2 Pcdh15 Pclo Pcm1 Pdc Pde4dip Pde6a Pde6b Pde6c Pde6h Pdzd2
Peg3 Pfkfb2 Pgk1 Phip Gpi1 Pitpnm1 Pkm Pla2r1 Plcb4 Plec Plekha1 Plekhb1 Plekhb2 Pnisr Ppfia2 Ppip5k1 Prepl Prkacb Prnp Prom1 Prpf8 Prph2 Prrc2c Psip1 Pten
Ptma Purb Pygm Rab3gap1 Ralgapa1 Ranbp2 Rasgrf2 Rbm25 Rbm39 Rbm5 Rbp3 Rcvrn Rev3l Rgs9 Rgs9bp Rho Rhot1 Rims2 Ro60 Rora Rorb Rp1 Rp1l1 Rpgrip1 Rs1
Rsrc2 Rtn4 Rufy3 Sag Saxo6 Sbno1 Scaf11 Scg3 Scrn1 Sdha Selenot Serbp1 Serinc1 Setd2 Sf3b1 Sf3b2 Sfpq Sgip1 Slc12a5 Slc12a6 Slc17a7 Slc1a2 Slc24a2 Slc25a4 Slc38a1
Slc38a3 Slc38a6 Slc4a7 Slc6a6 Slc8a3 Slk Smarca2 Smim13 Snap25 Snrnp200 Snrnp70 Son Spag9 Sphkap Sptan1 Sptb Sptbn1 Srpk2 Srrm2 Srsf1 Srsf5 Ssb Ssx2ip St13 Stag2
Strbp Stx3 Stxbp1 Stxbp5 Sv2b Syne2 Syp Syt1 Taf1 Tafa3 Taok1 Tax1bp1 Tcf20 Tet2 Tfrc Thoc2 Thrb Tln2 Tm9sf3 Tma7 Tmem72 Tmx1 Tnks2 Tnpo1 Tnrc6b
Tomm20 Top2b Tpd52 Tpr Trak2 Trip12 Ttc14 Ttc3 Ttyh1 Tub Tulp1 Tulp4 U2surp Uap1 Ubb Ube2d3 Ube3a Ubr5 Uhmk1 Unc119 Unc13b Unc80 Ush2a Usp33 Usp34
Usp47 Usp9x Vcp Vldlr Vps37a Vtn Wapl Wdr1 Wdr17 Wdr6 Wnk1 Xiap Xpo1 Ybx1 Ywhae Ywhaz Zdhhc2 Zdhhc5 Zfp207 Zfp644 Zkscan1 Zfp292 Zfp638 Zranb1

Down-regulated or lower (498):
Vmn1r129, Fcgr2b, Gm28097, AC202135, GM21732, Bud23, Gm43070, Vmn2r117, Dppa2, Gm2012, Gm9930, Gm20803, Foxp2, Gm9978, Nlrp12, Gm44060, Prdm11, Gm20830, Treml6, Zscan4d, Rnasel, Gm21746, Gm8362, Gm3005, Tmprss13,
Zscan4c, Myh13, Tmem239, Clec1a, Gm43960, Fer1l6, Gm3182, Gm29474, Usp9y, Gm15080, Gm29195, Gm8956, Gm20917, Vmn2r-ps104, Sprr2a2, BC094916, Gm28990, Gm8728, Piwil1, Gm28145, Kng1, Vmn1r61, Gm3488, Gm10323, Gm21874,
Ddc, Gm21882, Gm5989, Gm13040, RP24-77E13, Gm21778, Gm9920, Sycp1, E2f1, 4930515G13Rik, Cdc5lrt9, Gm20837, Sp110, Or2d3, GM10715, Gm3755, Bco1, Gm42857, Gm20749, Ptpn7, Unc93a, Cd200r3, Gm21773, Sly, Zfp534,
Gm13461, Tchhl1, Hspb7, Gm21943, Zscan4e, Gm28533, Cd69, Gm13034, AC182748, Lcp1, Acss3, Tmprss11b, Sp110-ps1, Gm21788, 4921509O09Rik, GM10172, AC125149, Slc6a18, Gm8159, Fmo2, Slc60a2c, Vmn1r127, Gm29179, Lrrc37a, Sema3c,
Gm43941, Slco6c1, Lpl, AC233742, Vmn2r38, RP23-281F13, Gm8005, Gm5592, Dmtf1l, Gm21064, Vmn2r10, GM10722, RP24-156K15, Zfp979, Obox4-ps12, Traf1, Vwde, Gm28840, Ugt3a1, Or6c6b, Cntd1, Ido2, Gm8839, Psma5-ps, Crb1-ps,
Gm20821, Ermn, Pth2r, Gm29352, Zfp277, Tcea3, Gm45038, Pi15, Gm6346, Gm12623, Cpa6, Vmn2r41, Fsip2, Ehf, Gm8486, Gm2539, Gsg1l, CH36-169F23, Speer4a3, Ifi209, Or51ab3, Gm42785, Pramel38, Garnl3, Or7a37,
Sprr2a1, Gm13517, Akr1cl, Gm20747, Gm20852, Gm3164, Gm21292, Gm21820, Gm12757, Gm44525, RP23-417L14, GM10025, Gm21680, Xirp2, Ppihl, Pard3b, Gm21118, Acer1, Dnah7a, Anks4b, Vmn2r44, Kcnj16, Gm15737, Ly6m, Gm6902,
Cxcl5, Tnfaip8, Gm14648, Gm5591, Cobll1, Pou1f1, Gm8246, Gm9006, Nfatc4, Abca9, Cdc25a, Mup10, Eif1ad6, Ms4a5, Gm28136, Vmn2r130, Gm42581, Cdh7, Casp12, Gm28253, Vmn1r58, Agbl1, Zfp981, Agmo, Timp4,
Obox4-ps28, Acad9, Pramel48, Nol3, Gm28360, Gm12879, Cxcr2, Gm3633, Cd180, Smco1, Apob, H2-T13, Ccdc162, Vmn1r157, Gm20937, Sh2d4b, Gpr141b, Prdm12, Ltbp1, Rbmyf1, 1700024B05Rik, Cyp3a41b, Gm42927, H4c17, Gm29617,
GM21962, Vmn1r159, Ssty2, Paox, Rhox8, Duox1, Hsd3b3, Psd4, Samd13, Zfp300, Gm9800, Potefam3e, C920009B18Rik, C1qtnf1, Gm31663, Epyc, Ttll2, GM10801, AC240971, Hsd17b13, Gm37515, Gm28079, Slc25a21, Pnpla1, Zfp992,
Gm20909, Eif4ebp1, Gm44715, Htr3b, Rbmyf7, Gm29644, Sell, Spopfm2, Gm43498, Kcnj1, Lpar3, Pkib, Cd300lf, AC163611, Vmn2r-ps149, Zic4, Pramel60, Hes7, Casp4, Gm10182, Klrc2, Lynx1, Gm21913, Sis, Topaz1,
Utp14b-ps1, Gm21034, Gm8279, Gm4791, Mmp12, Spata31d1c, Il2ra, Fabp7, Gm3115, AC234645, A330044P14RIK, Vmn2r47, Gm21156, Zfp998, Eif2ak2, C1s2, Pou3f4, Gm6482, Gm12584, Gm18186, Dnai3, GM10800, Gm21721, Gm20809, Or52a24,
Styk1, Kcnb2, Gm44984, Skint4, Pramel36, Maoa, Brip1, Skint7, Serpinb9h, Gal3st2, Gm44821, Gm13722, Gm11960, Clca4c-ps, H60c, Psg25, Gm29159, Cts8, Mme, Zfp125, Gm11679, GM10718, Btbd35f16, Zfp980, Gm28362,
Gm44845, Dab2, Itpkb, Gm21719, Btbd35f3, Gm33815, Ctsc, Gm20589, Vrk2, Ubqln3, Gm44578, Rbmyf2, GM10038, Vmn2r7, Gm29281, GM11168, Ecm2, Gapdhrt, Slfn5, Apol7b, Havcr2, Neurl3, Gpc5, Gm28917, Mup11,
Gm20865, Amy2a5, Gm17771, Nlrp10, Gm17174, E130208F15Rik, Il5ra, Nanog, Zfp268, Slc10a2, GM10719, Gm6430, Zfp488, Srsy, Ephx3, Gm13988, Gm43540, Scin, Vmn2r128, Gm29048, Usp43, Gm4841, Rnf17, Gm14367, Gm3636,
Six2, F5, Tsg101-ps, Gm10408, Adh6-ps1, Oaz3, Zfp987, Gm10693, Gm9226, Tgtp2, Pkhd1l1, Gm2897, Ces2g, Pm20d1, Sqor, Gm15302, Slc5a12, Gm14735, Ctla2a, Saa4, Hsd3b2, Gm2635, Gm28788, Msh4, Gm12346,
Ttk, Atp8b4, Cd22, Gm21394, Gm37601, Gm29000, Esr2, GM11236, Stxbp6, Gm15807, Vmn1r95, Skint8, Nanp, Zfp616, Palmd, Muc16, Serpinb9e, Cdk15, Chl1, Gm42718, Thbs2, Gvin-ps4, Dkk2, Pramel49, Pramel44,
C87414, Lmntd1, Gm32072, Pramel59, Cyp2b19, Gm15481, Spats2l, Ifi205, Vmn2r68, Tcf7l2, Gm20854, Cpb1, Art2b, Gm3526, Gm10563, Bhmt, Dpy19l3, Btnl9, Pramel45, Cyp2b23, Dnah12, Gfpt2, Btbd35f5, Ces2b, Gm28819,
Gm10797, Cer1, Obox4-ps18, Aqp7, Dlx6, Cyp4x1, Zfp997, GM21738, Gm28159, Hoxb3, Gm21900, Vmn2r100, Gvin1, Spata31e4, Gm29178, GM17555, D830030K20Rik, Arhgef5, Gm29558, Znf41-ps, Gm14903, Gm28969, Gm12507, Gm14151, Gm5316,
Gm6480, Gm21854, Gm42561, Myom3, Plb1, Dock10, Pla2g4d, Gm29423, Or5b125-ps1, GM10720, Deup1, Or4k40, Gm11841, 4921528I07Rik, Gm29218, Gm28141, Skint3, Gm29586, Clec12a, Eya4, Serpinb8, Sp140l2, Muc15
